Silenced gene: TMEM221
Species: Homo sapiens
Database: CM4AI KOLF21J CRISPRi Gene Perturbation Atlas, Harmonizome

Up-regulated genes (331):
AADACL3, ABCA9, ABCG8, ACSL6, ACTL8, ADAM19, ADAM21, AGBL1, AGBL4, ALG10B, ALX4, AMH, AP5S1, APOA1, APOC2, APOL6, AREL1, ARR3, ARSA, ASCL3, ASIC2, ATG16L2, AWAT1, B3GNT8, B9D2,
BGN, BHLHE40, BOLL, BPIFC, BTBD17, C1orf116, C1orf87, C2CD4D, C2orf76, C3orf49, C5AR2, C6orf52, CALCA, CAPN11, CAPN8, CARD18, CATSPERZ, CCDC13, CCDC178, CCDC183, CCDC38, CCDC68, CCT6B, CD80, CDH15,
CDHR2, CDK20, CENPF, CERCAM, CFAP100, CFAP144, CHRFAM7A, CLDN15, CLEC1A, CLEC2A, CLEC7A, CLU, COL15A1, COLGALT2, CPHXL2, CPLX1, CPNE5, CPNE6, CRIP2, CSDC2, CSPG4, CXCL1, CXCR2, CYP19A1, CYP27B1,
CYP2A13, CYP3A7, DBNDD2, DBT, DCAF1, DDC, DELE1, DLL1, DNAH10, DNAH12, DNAH9, DNAJB13, DNAJC5G, DPRX, DPYSL3, DPYSL4, DRD4, DRP2, DSG3, ENO4, ERVV-2, ETFBKMT, EVPL, F2RL2, FAM186A,
FAT3, FBXO47, FCN1, FGF11, FIBIN, FMO2, FUT6, FXYD3, GARRE1, GCM1, GIPR, GJA4, GJD3, GLS2, GOLGA6L10, GOLGA8J, GORASP1, GPR146, GPR150, GRIK3, GSG1, GUCA1B, GUCY2F, H1-6, H2BC14,
HAPLN2, HCST, HGD, HLA-DOB, HPCAL4, HPD, HSPA1L, HSPA9, HYPK, ICAM4, IDO2, IGSF21, INHA, INHBC, INSL3, IRF4, ITGAD, ITIH2, JMJD1C, KCNAB3, KCND1, KCNE5, KCNJ10, KCNN3, KMT5B,
KRTDAP, LAMP5, LAPTM5, LDHD, LENEP, LITAF, LMO2, LONRF2, LPCAT2, LRIT3, LRRC3C, LRRC71, LTBP2, LYL1, M6PR, MAP1S, MAST4, MBLAC1, MID2, MLC1, MPL, MSS51, MTHFD1L, MYBPC1, MYL10,
MYL11, MYMK, NAA80, NBEA, NGRN, NLRP7, NPIPB9, NSMCE3, NT5DC1, OR2AG1, OR2H2, OR6F1, OR7D2, OVCH1, P2RX2, P2RY2, PAH, PCDHB12, PCDHB16, PDCD1, PDE7B, PEBP4, PHOSPHO1, PIGZ, PIK3CB,
PKD2L1, PLA2G2C, PLA2G5, PLEKHG4B, PNPLA6, POTEE, PPIG, PRAM1, PRDM10, PRKAA2, PRODH, PSG2, PSMA8, PTGFR, PTGS1, PTPN22, PTPRM, PWWP2A, PXT1, PYY, RAB11FIP5, RAB17, RAB36, RAD51AP2, RAG2,
RALB, REP15, RGR, RGS2, RIIAD1, RLN1, RMDN2, RNASE6, RNF183, RSAD2, RTL5, RTP1, RUFY4, S100G, SAA1, SAMD12, SCARF1, SCIN, SERPINI2, SESN3, SETBP1, SGK2, SIX2, SKA2, SLC10A7,
SLC15A5, SLC26A4, SLC2A4, SLC35G5, SLC5A11, SLC9A2, SLX1A, SMIM47, SMN2, SNAPC2, SNPH, SPATC1, SPDYE4, SPHK1, SPN, SRPK2, SRRM5, SSC5D, ST8SIA4, STAC2, SUCLA2, SUCLG2, SYNGR4, SYTL5, TAB2,
TAF7L, TAFA2, TAS2R30, TBC1D4, TBX10, TEAD4, THAP10, THBD, TIAM1, TIGD3, TLCD2, TLDC2, TMC3, TMEM179, TMEM190, TMEM204, TMEM217, TMEM236, TMEM238L, TMEM271, TMPRSS12, TMPRSS5, TNC, TNFSF15, TNFSF4,
TNR, TRIM72, TSPAN8, TSSK6, TTLL11, TUBA3D, TUBB1, TULP2, UMOD, UNC13C, UNC5CL, UQCC2, UQCC5, UQCRQ, USH1G, USP31, VCX3A, VENTX, VPREB3, WFDC8, XRCC1, YAF2, YPEL4, ZAR1L, ZMAT4,
ZNF135, ZNF527, ZNF703, ZNF729, ZSCAN22, ZSCAN4
